# STT3A

Organism: Homo sapiens
Source: Harmonizome dataset CM4AI KOLF21J CRISPRi Gene Perturbation Atlas
Set type: gene perturbation
Association: gene-gene perturbation associations by differential expression of gene A following perturbation of gene B
Measurement: gene expression by RNA-seq

STT3A, subunit of the oligosaccharyltransferase complex (catalytic).  (NCBI Entrez Gene Database, 3703)

Increased expression (206):
ARHGDIB, SPAM1, HCRTR1, FABP1, TRIM17, MAGEA6, TSGA13, HGD, TNFSF15, SLC46A2, CTRC, SACK1A, MS4A6E, NTRK2, COX4I2, HRH1, LURAP1L, SLC5A8, VTN, MS4A4A, MTTP, CSTL1, CXCL2, CA9, OR13C3,
RGPD3, TMEM200C, MMP28, HSP90B1, RASSF5, BIRC7, ANKRD34A, LYNX1, SIGLEC1, XCL1, XCL2, RSPO3, MFAP4, C19orf67, SHCBP1L, SPINT3, BMP3, TFPI, REELD1, SLC2A2, C1QTNF9B, TMPRSS7, HSPA5, IMPG1, KCND3,
KL, WNT9B, KRT80, FRG2C, OR2T8, DUSP13B, ALKAL1, PABIR2, PLG, ZAR1, MCHR2, GRAMD1B, DNAAF1, LRRC72, FAM131C, CATSPER3, OR51B5, FPGT, CLIP4, DAO, WNT11, CYP2F1, TNFRSF19, MSX1, HCN2,
SH3TC2, PGA5, PLB1, UTS2, PGLYRP2, ATP2B3, TCF23, NPFF, MYOC, CLDN9, PTGS1, TEX26, CLEC4G, AKNAD1, ADAM7, GOLGA6C, CAMK2A, GLOD5, CYP2C18, BTNL9, CEBPA, SUPT20HL1, CCL27, CTF1, APOB,
BLID, ZP2, GBA3, C9orf57, ANKS4B, SFRP5, C22orf31, TTC29, PLA2G5, ETV3L, GBX2, LAMB4, ESPNL, KCNA5, C1orf105, LHX5, KLHDC8A, TPPP2, GOLGA8M, ARL13A, FGR, CALR3, CHRNA6, DDX4, ADGRF5,
R3HDML, ADAM29, LEP, TMPRSS13, WFDC13, NFE2, OR14A2, KIF19, FRMPD1, TGM6, SERTM1, TMEM215, C17orf78, ASGR2, RXRG, NPAS4, RAB7B, C10orf90, OR52I2, ZNF804B, PI16, GALNT5, LRCH2, TMEM17, HYI,
RGS7, RASAL2, NPSR1, KASH5, EPHA3, RHBDL1, PDIA6, IDO1, MANF, CCDC91, PODXL2, ZNF83, APPL2, ASPM, ASAP2, TADA1, GLCCI1, SLITRK1, VMA21, GTF2F2, HEATR5B, ASCC1, EXOC4, ALDH6A1, LRRC4C,
UBA6, PSMB7, ALDH7A1, HDX, CDH4, PHF12, RPGR, HNRNPA1, RCOR2, BNIP3, PCMTD2, PNISR, ZNF300, PPIB, TXNL4B, BNC2, ADSS2, MRPL53, SMDT1, RPL12, RAB3B, ARNT, ATOX1, SLC12A8, MARCHF5,
S1PR5, SMC6, NDUFA6, ATP2A2, BLM, NAA16

Decreased expression (139):
- FAM216B (family with sequence similarity 216 member B)
- IFITM10 (interferon induced transmembrane protein 10)
- DNAJB7 (DnaJ heat shock protein family (Hsp40) member B7)
- FAM110D (family with sequence similarity 110 member D)
- ACAN (aggrecan)
- THEM6 (thioesterase superfamily member 6)
- SLC4A9 (solute carrier family 4 member 9)
- ASAH2 (N-acylsphingosine amidohydrolase 2)
- PRICKLE3 (prickle planar cell polarity protein 3)
- SLC5A1 (solute carrier family 5 member 1)
- PTGDR (prostaglandin D2 receptor)
- MAPRE3 (microtubule associated protein RP/EB family member 3)
- ZNF284 (zinc finger protein 284)
- SMIM45 (small integral membrane protein 45)
- SBK2 (SH3 domain binding kinase family member 2)
- ZNF597 (zinc finger protein 597)
- ENOSF1 (enolase superfamily member 1)
- CCDC61 (coiled-coil domain containing 61)
- ACCS (1-aminocyclopropane-1-carboxylate synthase homolog (inactive))
- ATG4A (autophagy related 4A cysteine peptidase)
- OVCH1 (ovochymase 1)
- PTK6 (protein tyrosine kinase 6)
- IKZF3 (IKAROS family zinc finger 3)
- LCN12 (lipocalin 12)
- FAM181B (family with sequence similarity 181 member B)
- LVRN (laeverin)
- RAMP3 (receptor activity modifying protein 3)
- FAM161B (FAM161 centrosomal protein B)
- MFSD6 (major facilitator superfamily domain containing 6)
- KIAA0319 (KIAA0319)
- KAT2B (lysine acetyltransferase 2B)
- GLB1L (galactosidase beta 1 like)
- ZNF396 (zinc finger protein 396)
- SERF1A (small EDRK-rich factor 1A)
- PTH2 (parathyroid hormone 2)
- C1orf162 (chromosome 1 open reading frame 162)
- ZNF365 (zinc finger protein 365)
- SERPINI2 (serpin family I member 2)
- FASTKD5 (FASTK mitochondrial RNA regulator 5)
- CCKBR (cholecystokinin B receptor)
- ITGA10 (integrin subunit alpha 10)
- SPEF2 (sperm flagellar and cilia associated 2)
- SMIM10 (small integral membrane protein 10)
- MYO15A (myosin XVA)
- SCN1B (sodium voltage-gated channel beta subunit 1)
- GBA1 (glucosylceramidase beta 1)
- IQCN (IQ motif containing N)
- NAT2 (N-acetyltransferase 2)
- RHEX (regulator of hemoglobinization and erythroid cell expansion)
- CDADC1 (cytidine and dCMP deaminase domain containing 1)
- CCDC78 (coiled-coil domain containing 78)
- GDPGP1 (GDP-D-glucose phosphorylase 1)
- LRRC19 (leucine rich repeat containing 19)
- KLK7 (kallikrein related peptidase 7)
- FOS (Fos proto-oncogene, AP-1 transcription factor subunit)
- GJD3 (gap junction protein delta 3)
- BATF3 (basic leucine zipper ATF-like transcription factor 3)
- GPX2 (glutathione peroxidase 2)
- ADGRA2 (adhesion G protein-coupled receptor A2)
- RADIL (Rap associating with DIL domain)
- GBP4 (guanylate binding protein 4)
- CXCR4 (C-X-C motif chemokine receptor 4)
- CPHXL2 (cytoplasmic polyadenylated homeobox like 2)
- NANP (N-acetylneuraminic acid phosphatase)
- OXA1L (OXA1L mitochondrial inner membrane insertase)
- RABIF (RAB interacting factor)
- MUC19 (mucin 19, oligomeric (gene/pseudogene))
- CFAP119 (cilia and flagella associated protein 119)
- PAF1 (PAF1 component of Paf1/RNA polymerase II complex)
- EI24 (EI24 autophagy associated transmembrane protein)
- FOXL2NB (FOXL2 neighbor)
- AOC2 (amine oxidase copper containing 2)
- HPSE (heparanase)
- KHDRBS3 (KH RNA binding domain containing, signal transduction associated 3)
- PIN4 (peptidylprolyl cis/trans isomerase, NIMA-interacting 4)
- PPIF (peptidylprolyl isomerase F)
- UBTD2 (ubiquitin domain containing 2)
- JMJD8 (jumonji domain containing 8)
- ZPR1 (ZPR1 zinc finger)
- ZNF501 (zinc finger protein 501)
- SPOPL (speckle type BTB/POZ protein like)
- RPS6KA4 (ribosomal protein S6 kinase A4)
- LRP2 (LDL receptor related protein 2)
- TMEM125 (transmembrane protein 125)
- RBBP4 (RB binding protein 4, chromatin remodeling factor)
- ANKIB1 (ankyrin repeat and IBR domain containing 1)
- PDGFRB (platelet derived growth factor receptor beta)
- ASB6 (ankyrin repeat and SOCS box containing 6)
- SS18L2 (SS18 like 2)
- MCM5 (minichromosome maintenance complex component 5)
- NHERF2 (NHERF family PDZ scaffold protein 2)
- GNAI1 (G protein subunit alpha i1)
- PPIL3 (peptidylprolyl isomerase like 3)
- ECT2 (epithelial cell transforming 2)
- ALG14 (ALG14 UDP-N-acetylglucosaminyltransferase subunit)
- LAGE3 (L antigen family member 3)
- ALG3 (ALG3 alpha-1,3- mannosyltransferase)
- LMBR1L (limb development membrane protein 1 like)
- QPCT (glutaminyl-peptide cyclotransferase)
- SLC50A1 (solute carrier family 50 member 1)
- MCFD2 (multiple coagulation factor deficiency 2, ER cargo receptor complex subunit)
- SP2 (Sp2 transcription factor)
- TUBB (tubulin beta class I)
- FBXO30 (F-box protein 30)
- HGSNAT (heparan-alpha-glucosaminide N-acetyltransferase)
- SLC9B1 (solute carrier family 9 member B1)
- SOX6 (SRY-box transcription factor 6)
- ADCY6 (adenylate cyclase 6)
- SRPX (sushi repeat containing protein X-linked)
- TMEM74 (transmembrane protein 74)
- ZNF747 (zinc finger protein 747)
- GARNL3 (GTPase activating Rap/RanGAP domain like 3)
- RND1 (Rho family GTPase 1)
- NINJ2 (ninjurin 2)
- PRKG2 (protein kinase cGMP-dependent 2)
- CDK3 (cyclin dependent kinase 3)
- LRRC41 (leucine rich repeat containing 41)
- SART3 (spliceosome associated factor 3, U4/U6 recycling protein)
- USP4 (ubiquitin specific peptidase 4)
- OTUD4 (OTU deubiquitinase 4)
- ZXDC (ZXD family zinc finger C)
- FNBP4 (formin binding protein 4)
- U2AF1 (U2 small nuclear RNA auxiliary factor 1)
- BAX (BCL2 associated X, apoptosis regulator)
- MRPS25 (mitochondrial ribosomal protein S25)
- SGIP1 (SH3GL interacting endocytic adaptor 1)
- KIF9 (kinesin family member 9)
- MINK1 (misshapen like kinase 1)
- DDX50 (DExD-box helicase 50)
- POLR1A (RNA polymerase I subunit A)
- FAM227A (family with sequence similarity 227 member A)
- POLR1C (RNA polymerase I and III subunit C)
- NXPH1 (neurexophilin 1)
- AGMAT (agmatinase (putative))
- TMEM35B (transmembrane protein 35B)
- A2ML1 (alpha-2-macroglobulin like 1)
- KLHL8 (kelch like family member 8)
- PAFAH1B2 (platelet activating factor acetylhydrolase 1b catalytic subunit 2)
- SPP1 (secreted phosphoprotein 1)
